Organism: Homo sapiens
Source: ChEA3 benchmark signatures
Content: genes that go down after a single transcription factor is knocked out, knocked down or overexpressed (GEO study)

Genes (387):
ABAT, ABCA2, ABCA3, ABCC11, ABL1, ACACA, ACLY, ACTB, ACTG1, ACTR1B, ADAR, ADCY6, ADIPOR1, AGR2, AHNAK, AIDA, AKT1, ALKBH5, ANAPC5, ANKFY1, ANO10, ANP32B, ANXA6, APRT, ARPC3,
ARPC5, ATAD2, ATP13A3, ATP1A1, ATP2A2, ATP5MF, ATP5PB, ATP6V0C, ATXN7L3B, B4GALT1, BCL2L1, BHLHE40, BRI3BP, BZW1, CALM1, CAND1, CAP1, CAT, CBX3, CD46, CDK1, CDK16, CELSR1, CERS6, CMTM4,
CNBP, CNOT1, COL12A1, COPA, COPB2, COPZ1, CORO1B, CPT1A, CS, CSE1L, CXCL12, CYP51A1, DARS2, DCTN5, DCXR, DDR1, DDX17, DDX21, DDX6, DEK, DERA, DHCR24, DHCR7, DHFR, DHTKD1,
DHX40, DHX8, DSP, DSTN, DTL, DVL3, ECT2, EFEMP1, EHF, EIF2AK2, EIF2S3, EIF4A1, ELAPOR1, ELOVL5, ENO1, ERBB3, ERGIC3, FADS1, FAM120A, FAM168B, FAM20B, FANCI, FDFT1, FDPS, FEN1,
FKBP4, FLII, FLNA, FMN1, FUS, G3BP1, G3BP2, GALNT6, GAPDH, GBF1, GDI2, GHR, GINS2, GLE1, GLUD1, GMPS, GNG11, GNPNAT1, GTF3C4, HACD3, HDLBP, HELZ, HIP1, HIPK1, HIPK2,
HIPK3, HMG20B, HMGB1, HMGN2, HMMR, HNRNPA2B1, HNRNPAB, HNRNPDL, HNRNPF, HSPA1A, HSPA8, HUWE1, IARS2, IDH2, IDI1, IGFBP5, IL6ST, IPO9, ITPR3, JTB, KCNK2, KCTD20, KCTD3, KDELR2, KPNB1,
LAMC1, LETM1, LONP2, LRBA, LSM14A, LURAP1L, LYPLA1, MACROH2A1, MAGED1, MAGED2, MAN2A1, MARS1, MBNL1, MBOAT7, MCCC2, MCL1, MCM3, MCM4, MCM6, MCM7, MDM2, MED14, MGP, MOGAT2, MRFAP1,
MRPS35, MSMO1, MT-ATP6, MT-ATP8, MT-CO1, MT-CO2, MT-CO3, MT-CYB, MT-ND1, MT-ND2, MT-ND3, MT-ND4, MT-ND4L, MT-ND5, MT-ND6, MTCH1, MTCH2, MTCL2, MTHFD1, MTOR, MX1, MYBL2, MYL6, MYO1E, NAA40,
NAXE, NBEAL2, NCAPD3, NDUFB5, NFIC, NME2, NOLC1, NPM1, NUCKS1, NUCLEOLIN, NUDT21, NUMA1, NUMB, NUP210, OAS3, OAZ1, OLFML3, PA2G4, PABPC4, PAICS, PANK3, PARP1, PBX1, PBX2P1, PCMT1,
PCNA, PCNX4, PCYT1A, PEA15, PEG10, PEX11B, PFDN5, PFKFB3, PGD, PGK1, PGR, PHF3, PIAS3, PIGX, PIP, PIP5K1A, PITPNA, PJA2, PKM, PLEC, POGLUT3, PPIA, PPM1K, PRC1, PREX1,
PRKAR1A, PRKDC, PRLR, PRPF19, PRRC2B, PSMC5, PTBP3, PTMA, PTP4A2, PTPN11, PTPN14, PYCR1, QPRT, QSER1, RAB18, RABEP1, RABL6, RAN, RBBP5, RNF187, RNPS1, RPL13A, RPL15, RPL19, RPL21,
RPL35, RPL41, RPL6, RPL7L1, RPLP0, RPN1, RPS17, RPS18, RPS24, RPS27, RPS6, RPS8, RPSA, RRM1, RRM2, RRM2B, RXRA, S100A6, SAR1B, SCARB1, SEC16A, SEC24C, SEC62, SELENOT, SEMA3C,
SEPTIN6, SERINC2, SERPINA6, SET, SFXN2, SHLD2, SHMT2, SLC22A5, SLC25A5, SLC35A4, SLC35B2, SLC44A2, SLC4A2, SLC50A1, SLC71A2, SMC1A, SMC2, SMPD4, SNRPB, SNX19, SOD2, SPDEF, SPINK5, SPTLC2, SQLE,
SRP68, SRSF2, SSRP1, STAT1, STUB1, SUMO2, TAPBP, TBC1D9B, TCAF1, TENM3, TFRC, THBS1, TIMM17A, TKFC, TLN1, TM7SF2, TMED7, TMEM14B, TMEM14C, TMEM167A, TMEM214, TMPO, TMSB4X, TNPO2, TPM3,
TPR, TPRG1L, TPT1, TRIM25, TRIM44, TRPS1, TRPV6, TSPAN13, TSPAN3, TSPO, TTC3, TUBA1A, TUBA1B, TUBB2A, TUBG1, TWF1, UBB, UBE2D3, UBE2Z, UBXN7, UCK2, UHMK1, UNG, UTP4, VCL,
VPS4A, WDHD1, WWC3, XBP1P1, XPO6, XRCC5, XRCC6, ZDHHC7, ZFP91, ZMPSTE24, ZNF664, ZWINT

Experiment: PAX5 SIRNA T47D HUMAN GSE79586 RNASEQ DOWN
